Gene list: BD-07-IW65_0.1uM
Species: Homo sapiens
Database: Harmonizome dataset NIBR DRUG-seq U2OS MoA Box Gene Expression Profiles
Description: Dose=0.1uM (Novartis)
Set type: drug perturbation
Association: gene-drug perturbation associations by differential expression of gene following drug perturbation
Measurement: gene expression by RNA-seq

Increased expression (7):
VPS4A, RPS16, MYL6, PPDPF, PPIH, TRAP1, DAD1

Decreased expression (4):
- S100A10 (S100 calcium binding protein A10)
- JPT1 (Jupiter microtubule associated homolog 1)
- TPI1 (triosephosphate isomerase 1)
- NR2C2 (nuclear receptor subfamily 2 group C member 2)
